TMEM216
Homo sapiens, Harmonizome dataset LINCS L1000 CMAP CRISPR Knockout Consensus Signatures

transmembrane protein 216. This locus encodes a transmembrane domain-containing protein. Mutations at this locus have been associated with Meckel-Gruber Syndrome Type 2, and Joubert Syndrome 2, also known as Cerebello-oculorenal Syndrome 2. [provided by RefSeq, Aug 2010] (NCBI Entrez Gene Database, 51259)

Link: https://ncbi.nlm.nih.gov/gene/51259
Set type: gene perturbation
Association: gene-gene associations by differential expression of gene A following perturbation of gene B
Measurement: gene expression by L1000 assay

Increased expression (249):
S100P, KDM5D, EIF1AY, TGM2, RPS4Y1, RARRES1, TACSTD2, AQP3, MGP, LTF, FABP4, SFRP1, MYH11, ALDH1A3, DDX3Y, TCN1, CEACAM6, KRT19, CNTN1, HSPB8, S100A2, MAP7, SPRR3, KRT13, S100A8,
SIK1, CHGB, MGLL, CXCL1, DES, ACTG2, TSPAN1, S100A9, PLTP, CXCL8, MSMB, TNFAIP3, KRT7, RGCC, LCN2, SETBP1, SLC24A3, HSPA8, MYLK, LIMCH1, SYNM, NEBL, MAGEA3, SERPINA3, PALLD,
RPS6KA2, CSRP2, DNMT3A, AGR2, MICAL1, C7, YBX3, TCIM, CES1, SLPI, CSTA, FXYD3, CHRDL1, GALNT7, FBLN1, DUSP5, ZDHHC6, CNN1, SLC39A8, KANK2, FOSB, MFAP4, CYP4B1, TACC2, RFTN1,
G0S2, TPM2, IGFBP4, IRS2, PAX5, GNAS, JMJD6, FHL1, ZNF185, SERPINB5, DPYSL2, TGFBR2, MAOA, CXCL6, GALNT12, PBX1, LAMA2, TSPYL5, SEMA3C, TNS1, CDH3, AKR1C2, COL4A6, MAP3K5, CTSC,
GABRE, CFD, USP36, GALNT14, PRKCB, PSCA, KRT15, STOM, C3, SORBS1, MMP9, HEATR1, JAK1, MUC5B, INSR, RUNX3, AOX1, TRIM29, LPCAT1, LAMB3, EIF4G1, LPP, RASSF2, SCGB1A1, PITX1,
COL7A1, TBX3, COL1A1, LXN, CEACAM1, DST, HCLS1, SVIL, CRISP3, C1QB, GLOD4, ACKR1, ADAMTS1, G6PD, ANOS1, PLCB1, WFDC2, GPRC5A, FLNA, WIPI1, ASAP2, SLC6A8, WNT5A, CAV2, ST6GAL1,
KRT17, ALDH3A1, NINL, BCAP31, TMEM100, MMP7, IDI1, MYO5C, P2RX5, COL15A1, SUSD6, MID1, CCL19, TMCC1, NR2F2, LY6D, SERPINB4, CLCA2, FOSL2, MIR22HG, VWF, FGF13, KIF5C, TMEM243, SERPINE2,
MLPH, CTSZ, PLAT, NACC2, ADGRL2, TFF1, CYB5R2, DHRS3, THSD7A, CRTC3, LYPD3, NFIB, MUC4, DSG3, SRPX, SORL1, YPEL5, CH25H, PLCB4, ZYX, LAMC2, CDKN1A, P4HA2, FGD6, EDNRA,
HSPA1A, DDIT3, GPR87, RHCG, BCL6, SORBS2, NR2F1, EHD3, SCD, INAVA, DZIP1, DHRS9, TENT5A, IRAK1, LAMB1, TBC1D8, WASF2, COCH, EEF1A2, KRT18, AOC3, CYBA, UCP2, CARMIL1, ATP2A2,
CUX1, KRT5, MT1X, ODC1, IFNGR1, MPO, PODXL, ZNF423, CST1, OSMR, RBPJ, LTBP2, ATP1A2, SVEP1, SEMA3B, TPD52L1, NBPF10, NCOA1, PTHLH, TSPO, MKNK2, FILIP1L, THBD, LMOD1

Decreased expression (250):
TIMM22 SMC1A DNAJA3 XIC GAPDH IFI6 SIRT3 CXCL10 PUF60 LRRC15 IFIT1 EIF5A ISG15 COMP CASP10 ECI2 SCGB1D2 LRRC17 PCK1 THBS1 PLS3 PFKL TNFSF4 SCN3A GBP1
FGFR1 SCGB2A1 VTCN1 CHAC1 IFIT3 GLO1 TNFSF10 LAPTM4B SNX11 EIF1AX RPS5 IFI44L TM9SF3 RAD21 NRGN MX2 SPON1 OAS2 AP1S2 IFI35 TXNIP KLK5 PPBP TMEM14B MCTP1
LYRM4 IFI44 CYC1 GRP LGALS4 PTP4A3 MAT2B PSPH HAL RSAD2 EFR3A MAMLD1 SRP9 TM4SF4 EREG GLS CNIH1 KDM5C DOK5 LSM2 RNF5 ARSL COPS4 UCHL1 PAM16
PXMP4 FABP1 GSTO1 CCNB1 IRF7 COMMD8 ADGRE1 FNTA CASP2 TMEM165 PCSK1N KLHDC3 ENPP1 GGH MRPS18B NSG1 CHMP6 ACSL4 GAS2 MXRA8 SLC25A14 PLEKHB1 CFI DLX5 FXYD2
DAPK1 IFIT5 EDNRB H2AX FOLR1 NUTF2 THY1 GLDC IGFBP1 COL11A1 CASP1 GIMAP4 DSC1 PECR CLDN3 COL10A1 CA2 BANF1 TRIM21 MAGT1 ATP6V1A THOC6 EEF1E1 HPF1 SELENOF
ERAP1 ASNS TMEM14A PRKAR2B CCNC AHSG OASL NSL1 IFIT2 HELLS ITIH2 PAH VNN1 HPSE LST1 SLC17A3 CXCL11 LORICRIN GPAA1 ICAM2 ASPN TACO1 COL18A1 LCE2B NAT1
EVI2A ALB FCER1A PF4 MRPS10 CX3CR1 HTRA1 HPN COL5A2 CSF2RB FST RPA3 RTP4 ABCD3 MICAL2 SCGB2A2 HNRNPL DECR2 RXRA KLK7 SDHAF3 TAC1 APOB SEH1L TMEM126B
RFC3 PTK2 APOM POLE3 F2RL1 A1CF HMGN2 TIPRL HGH1 TMEM223 SAR1B RNF128 TIMM8B RGS4 PTGER3 AMBP SUV39H1 NMU DIPK1A SELENOW APOA1 TIMM9 COL2A1 H2AC6 ASGR2
USP18 STAT1 TNFRSF12A SEC31A CTNNB1 CD86 RP2 ANO3 NINJ2 NPM3 GJA1 PSMA1 MRPL52 IGFBP2 HAX1 MRPL13 MRPL23 RLN2 GIMAP6 IFIH1 TNFAIP6 GJB1 SERPINC1 ECI1 TMEM38B
HOXD1 RPL13A KRT2 HPX COX7A2 SYNGR3 RGS3 BPHL COMMD3 IFITM1 CDSN CNN3 TMEM259 VDAC3 TCEAL9 CIAO3 VCAM1 CILP CEBPG AOC1 TYRP1 JAG2 DCXR ITGBL1 NMT2
